Gene set: H-9
Species: Homo sapiens
Database: Enrichr library LINCS L1000 Chem Pert Consensus Sigs
Set type: genes differentially expressed after treatment with a drug or compound
Resource: https://maayanlab.cloud/sigcom-lincs/#/Download

Up-regulated or higher (249):
ABCB1 ACAT2 ADAMDEC1 ADAMTS1 ADH1B ADI1 AGL AKIRIN1 ALDH1A1 ANXA3 AQP1 AREG ARHGDIB ARPC5L ATP5MC3 ATP6V1D AUTS2 BAD BANK1 BCLAF1 BMP2 BNIP2 C7 CA2 CASP7
CCL19 CCL2 CCL21 CCL5 CCN1 CCZ1B CD2 CD200 CD48 CD52 CD59 CD74 CD93 CDC25A CDC42 CDH1 CDH5 CDR2 CENPN CHORDC1 CLP1 CLU COG7 COL4A3 CORO1A
CPSF6 CRIP1 CRIP2 CRY1 CSRP2 CSTA CTSV CXCL13 CXCL14 CXCL9 CYCS CYP26B1 CYP4B1 DLD DNAJA1 DNAJC9 DPT DPYSL2 DUSP14 DYNLT3 ECD ECM1 ENPP2 EPCAM EPHA3
ESR1 ESRP1 ETS2 EZR F2RL1 FAM162A FASTKD5 FEN1 FGFR2 FGFR3 FGL2 FHL1 FILIP1L FRMD4B FRZB FSCN1 GALNT11 GBP1 GFOD1 GIMAP4 GJA1 GLS GOLM1 GRWD1 GSTA1
GSTP1 GTPBP8 GUCY1A1 GZMA GZMK HAT1 HLA-DPA1 HLA-DPB1 HLA-DQB1 HLA-DRB1 HMGCS2 HOXA1 HPGD HSPA8 HSPD1 HSPE1 HSPH1 ID4 IFI27 IFT57 IGF2BP3 IGFBP2 IL13RA2 IL7R IRF8
ITGA8 JUP KCTD12 KHSRP KLF10 KPNA2 KRT13 KRT19 KRT5 LDB2 LEPROTL1 LGALS3BP LSP1 LTF LYPLA1 LYZ MAP7 MCAM MCL1 MEF2C MFAP4 MGP MMP9 MN1 MRPL15
MRS2 MSMB MX1 MXRA7 MYBL2 NDUFAB1 NDUFAF4 NEFH NIP7 NPIPB3 NPY NRGN NUP58 OAT ODC1 OGN P2RY14 PAK1IP1 PARP2 PAX5 PCK1 PCP4 PDP1 PELI1 PGAM1
PHTF2 PIK3R1 PKP2 PLCB3 PLEKHF2 POLE3 POLR2B PRKCB PRR11 PRR7 PSMD12 PSME3 PTGER4 PTGS2 PTHLH RAB11FIP1 RANBP6 RBMS1 RCAN1 RCAN2 RDX REEP1 RESF1 RFWD3 RGS5
RHOH RNF11 RNF125 RRM2 SAMHD1 SCAF4 SCGB1A1 SCGB1D2 SCGB2A1 SDHD SELE SF3B4 SFPQ SLC25A44 SLC5A6 SLIT2 SMTN SNRK SOX17 SPAG1 SPARCL1 SRPX STEAP1 STK17A SUV39H1
TACSTD2 TARP TAX1BP3 TBXA2R TCP1 TGFB1 THAP11 THAP12 THBS1 TIGAR TMEM47 TMPO TOPORS TPM4 TSPAN13 TUBB4B TUBB6 TUFT1 VCPKMT WLS WT1 XPA ZNF136 ZNF551

Down-regulated or lower (246):
HDAC6, HMOX1, PIGG, SPRED2, DNAJC12, GOLGA5, TCN1, USO1, UTP14A, CHL1, PSMD10, PGAP3, AOC1, DNAJB2, RXYLT1, EDEM2, CTNND2, NDUFAF3, SLC7A1, TBX3, FLOT1, RTL8A, SYNE2, CNR1, DEPP1,
DNAJA3, LRRC8D, SEC24A, CAPN3, LAIR1, GRAMD2B, IFRD2, DEPTOR, FAM114A1, GTF3A, TFPI, DDIT3, RABAC1, TNKS, PRUNE2, EDEM3, IRS2, CAVIN3, ANXA4, PRKCA, SSR4, RPS27L, CAMKK2, SLC7A11, ITPR2,
ZHX2, CYP1B1, TBC1D16, STXBP1, PAN2, AVL9, IGSF1, CACNA1A, COLEC12, SCD, FPR1, ENOPH1, MEST, MT1HL1, CCNG2, SPINK1, TFAP2A, CASP10, SPG11, ATP10B, WIPI1, COMT, WASHC4, PIEZO1, TP53I3,
TBC1D31, LOX, PLEKHB1, PIGV, DPP4, DNAJC6, KDELR3, MT1H, CANX, EIF5, SLC38A10, NUPR1, CST2, SDC3, ALDH6A1, DRAM1, CEBPA, SLC34A2, QPCT, CHMP6, PTX3, PDE4DIP, AQP5, SPINK4, PURA,
BCAS3, AGT, LIMCH1, SCG5, EMC2, HNMT, ITGA3, PC, CBS, FAM117A, APPBP2, AVIL, FMO3, TBC1D5, GPATCH8, CLCN3, GALNT7, KIF1B, APOC2, SERPINA1, HTRA2, KCNJ16, PEG10, NAV2, MUC5B,
HK2, EFNA1, TGDS, SLC16A6, HERPUD1, CFB, NID2, BCL2L13, WNK1, SLC1A4, CST1, DHRS7, SPOCK1, TMEM158, KYNU, ATP10A, SLC2A10, BNIP3, GNE, C3AR1, C2, SERPINA3, ERLIN2, RELB, RAB29,
FAM216A, CTSB, EPS8, ELP4, ANKRD28, DOCK9, UBE3B, CETN3, RNF13, BIK, MAMLD1, APOL1, CX3CR1, PPIC, NMNAT2, CLDN10, PNOC, BAG1, ALOX5, SLC75A1, PXDN, LYST, MT1E, FGB, DOK5,
CXCL5, PHLPP1, KRCC1, ANGPTL2, MOSPD1, ST6GAL1, OAS1, SENP6, MGLL, MET, GRB7, VCAN, OXLD1, FNDC3B, TMEM187, TYMP, TREM1, CST4, MMP11, SERPINB1, HP, NT5E, RTL8C, CHST2, ITFG1,
CCDC92, CAMK2N1, MT2A, ADIPOR2, CD55, OSBPL3, TSPAN31, KIF5C, CPA3, ABCC3, PAAF1, IGFBP1, CCDC90B, COG2, CDC25B, SNX10, SLC39A8, GALNT2, MLPH, ARMCX2, ABCA1, DERA, CPS1, TNC, EDEM1,
NFX1, SCYL3, KCNN4, TPP1, P2RX4, CD70, ZBTB35, TPCN1, CDK5RAP3, TAOK3, DMBT1, DLK1, TSC22D3, ADGRE5, HMGCL, PLAU, GADD45A, ORAI3, CEMIP, GNAS, GAS6
